Gene set: MAL2
Organism: Homo sapiens
Source: Harmonizome dataset CM4AI KOLF21J CRISPRi Gene Perturbation Atlas
Set type: gene perturbation
Association: gene-gene perturbation associations by differential expression of gene A following perturbation of gene B
Measurement: gene expression by RNA-seq
mal, T-cell differentiation protein 2 (gene/pseudogene). This gene encodes a multispan transmembrane protein belonging to the MAL proteolipid family. The protein is a component of lipid rafts and, in polarized cells, it primarily localizes to endosomal structures beneath the apical membrane. It is required for transcytosis, an intracellular transport pathway used to deliver membrane-bound proteins and exogenous cargos from the basolateral to the apical surface. [provided by RefSeq, Jul 2008] (NCBI Entrez Gene Database, 114569)

Increased expression (260):
EPPIN, PAX7, BMP8A, SLC16A6, RAB3A, MUSK, SSTR5, PNCK, LYNX1, COL26A1, SUSD2, STRA8, PAX3, PDE7B, FOXA2, MILR1, NOXO1, HORMAD2, OSGIN1, TNFSF15, CLEC19A, C8orf48, DUSP15, ACCS, LRRC55,
USP50, TDRD1, LRRC10B, RNF39, RTP4, GPAT2, SGCG, ST8SIA4, PRSS21, CYSRT1, TWIST1, OR5A1, CYGB, ANXA2R, GSTT2, CHD5, LCN12, MOGAT3, SMC1B, DPPA3, SYCE3, NUDT17, S100A3, GNRHR, MISP,
LRRC63, MMP20, MAFB, UGT1A8, SPMIP3, CYP2C8, LMNTD2, TMPRSS5, ENKUR, PROC, ASB5, FCMR, AP1G2, LY6H, PARVG, ROPN1, APOBEC3A, ACER1, CFAP97D2, H4C12, CATSPERZ, SPACDR, H4C2, SPACA9, GPRASP3,
LOC122539214, GOLGA6L7, CD300LF, BNC1, SAMD10, MTMR11, ZFP3, INHBC, MYBPHL, PDE6A, NOTO, FGF23, ZNF492, SPAM1, CD200R1L, PRICKLE3, PGAM2, MAGEA6, CFAP74, ENPP3, SCIMP, TLR6, CD79A, PCDHA6, OR2A7,
ZNF99, KLHL35, PIGZ, GJA3, SIX1, TMPRSS11E, MUC1, CD177, MYF6, ALPK1, IP6K3, NTN5, MRLN, AMN, SMKR1, GLRB, DUSP26, CTSF, PDCD1, CTSE, SULT2B1, PLA2G4E, CPO, ZHX1, PMP2,
ZNF703, KCNA6, RAD51AP2, HCRT, TRIM55, TBXA2R, CER1, MUCL1, RASGRP3, SPATA45, CCL15, VWA7, ALDH3B1, EPHA10, RBM20, ITGB4, DGCR6, FAM163A, GRIN3B, IL9R, MESP1, ABCB1, APOB, ALDH1A2, LMX1B,
MGP, AMDHD1, EVI2B, DDI1, KCNH1, ZBED6, GPR149, ANXA1, KCNK15, NRGN, ART4, PITX3, PITX2, WNK4, LKAAEAR1, IRX3, IRX1, IRX4, ADAP1, TRIM7, DAND5, UBXN10, SCN3A, CD38, TMPPE,
PSORS1C1, NUTM2E, SLC38A3, PXT1, GH2, RHAG, CERCAM, OR4D1, LY6G6D, LRRC74B, ZNF182, ZCWPW1, IL12RB2, CELF1, DXO, PPP2R3A, TMEM98, IFIT1, CLDND2, TIMM17A, SF3A1, C1orf198, CYP51A1, ALDH7A1, DACH1,
ZNF544, CELSR1, ZNF3, ACOT8, PMP22, GNGT2, CD27, ENPP4, TADA3, COPS9, KAT2B, CCDC74B, SLC14A2, TM6SF1, AP2S1, GBGT1, SNAPC4, TERT, BCAS4, STAR, ZC3H11C, VCF1, UQCRB, RBPJ, WFDC2,
ZC3H8, TAB2, TUBB2A, GRPEL2, MBTPS1, CHURC1, ABCG1, C8orf58, DRG2, WDR83, QSOX1, PCBP1, HMOX1, CPVL, RNF180, COL23A1, EXOSC2, FANCA, CDC123, DESI1, ZNF525, ZNF382, DPH6, METTL3, SLC45A4,
DCTD, SKIC2, ZUP1, SRP9, RAB3GAP1, CDK15, PATJ, RPAIN, PTRH2, SCGB3A2

Decreased expression (135):
- MCF2 (MCF.2 cell line derived transforming sequence)
- TUBA8 (tubulin alpha 8)
- EFHC2 (EF-hand domain containing 2)
- APOBEC2 (apolipoprotein B mRNA editing enzyme catalytic subunit 2)
- PAOX (polyamine oxidase)
- DNAJC30 (DnaJ heat shock protein family (Hsp40) member C30)
- SLC27A2 (solute carrier family 27 member 2)
- TP53TG5 (TP53 target 5)
- BTN3A1 (butyrophilin subfamily 3 member A1)
- IL10RB (interleukin 10 receptor subunit beta)
- JOSD2 (Josephin domain containing 2)
- SHBG (sex hormone binding globulin)
- COX6B2 (cytochrome c oxidase subunit 6B2)
- TTLL11 (tubulin tyrosine ligase like 11)
- EIF3CL (eukaryotic translation initiation factor 3 subunit C like)
- ZFAND2B (zinc finger AN1-type containing 2B)
- TSSK3 (testis specific serine kinase 3)
- PPP2R5B (protein phosphatase 2 regulatory subunit B'beta)
- TMEM102 (transmembrane protein 102)
- CBR3 (carbonyl reductase 3)
- FGF18 (fibroblast growth factor 18)
- MPZL2 (myelin protein zero like 2)
- CRTC2 (CREB regulated transcription coactivator 2)
- NGF (nerve growth factor)
- STKLD1 (serine/threonine kinase like domain containing 1)
- GAB3 (GRB2 associated binding protein 3)
- CD160 (CD160 molecule)
- NBPF14 (NBPF member 14)
- DAPL1 (death associated protein like 1)
- SYNPO2L (synaptopodin 2 like)
- C20orf203 (chromosome 20 open reading frame 203)
- RASD2 (RASD family member 2)
- FIMP1 (fertilization-influencing membrane protein 1)
- ACP3 (acid phosphatase 3)
- GARIN2 (golgi associated RAB2 interactor family member 2)
- MAP1A (microtubule associated protein 1A)
- TCAP (titin-cap)
- NDNF (neuron derived neurotrophic factor)
- LYST (lysosomal trafficking regulator)
- KLK5 (kallikrein related peptidase 5)
- SPAG4 (sperm associated antigen 4)
- TMEM130 (transmembrane protein 130)
- ZNF256 (zinc finger protein 256)
- STXBP3 (syntaxin binding protein 3)
- LY6G5B (lymphocyte antigen 6 family member G5B)
- FSIP1 (fibrous sheath interacting protein 1)
- FBXO6 (F-box protein 6)
- ZNF277 (zinc finger protein 277)
- ZNF488 (zinc finger protein 488)
- PFKFB2 (6-phosphofructo-2-kinase/fructose-2,6-biphosphatase 2)
- REDIC1 (regulator of DNA class I crossover intermediates 1)
- TSC22D3 (TSC22 domain family member 3)
- RPS10 (ribosomal protein S10)
- ADAR (adenosine deaminase RNA specific)
- EEF1A1 (eukaryotic translation elongation factor 1 alpha 1)
- TRAPPC5 (trafficking protein particle complex subunit 5)
- TECPR1 (tectonin beta-propeller repeat containing 1)
- CACNB4 (calcium voltage-gated channel auxiliary subunit beta 4)
- DPM1 (dolichyl-phosphate mannosyltransferase subunit 1, catalytic)
- CHRNA9 (cholinergic receptor nicotinic alpha 9 subunit)
- LTBP3 (latent transforming growth factor beta binding protein 3)
- ZCWPW2 (zinc finger CW-type and PWWP domain containing 2)
- H4C6 (H4 clustered histone 6)
- HHAT (hedgehog acyltransferase)
- RXRB (retinoid X receptor beta)
- BCORL1 (BCL6 corepressor like 1)
- GPR171 (G protein-coupled receptor 171)
- CD101 (CD101 molecule)
- CDH24 (cadherin 24)
- UBTD1 (ubiquitin domain containing 1)
- SMIM10L2B (small integral membrane protein 10 like 2B)
- LGI2 (leucine rich repeat LGI family member 2)
- EML6 (EMAP like 6)
- TTLL7 (tubulin tyrosine ligase like 7)
- TMEM43 (transmembrane protein 43)
- RMC1 (regulator of MON1-CCZ1)
- TRO (trophinin)
- GABRA3 (gamma-aminobutyric acid type A receptor subunit alpha3)
- PIAS3 (protein inhibitor of activated STAT 3)
- TMEM26 (transmembrane protein 26)
- SH2D3C (SH2 domain containing 3C)
- CPEB3 (cytoplasmic polyadenylation element binding protein 3)
- PALM3 (paralemmin 3)
- DNER (delta/notch like EGF repeat containing)
- RAB3C (RAB3C, member RAS oncogene family)
- MAL2 (mal, T cell differentiation protein 2)
- UBAP2 (ubiquitin associated protein 2)
- FAM169A (family with sequence similarity 169 member A)
- ARL9 (ARF like GTPase 9)
- OSBPL10 (oxysterol binding protein like 10)
- CCDC134 (coiled-coil domain containing 134)
- ZNF581 (zinc finger protein 581)
- SRPK2 (SRSF protein kinase 2)
- TRPC4 (transient receptor potential cation channel subfamily C member 4)
- FOXP1 (forkhead box P1)
- NUS1 (NUS1 dehydrodolichyl diphosphate synthase subunit)
- MAP9 (microtubule associated protein 9)
- ABCC1 (ATP binding cassette subfamily C member 1 (ABCC1 blood group))
- HIF3A (hypoxia inducible factor 3 subunit alpha)
- F8 (coagulation factor VIII)
- ZNF30 (zinc finger protein 30)
- SNAP25 (synaptosome associated protein 25)
- ADGRG6 (adhesion G protein-coupled receptor G6)
- SIPA1L2 (signal induced proliferation associated 1 like 2)
- DDX25 (DEAD-box helicase 25)
- IPO8 (importin 8)
- GARIN1B (golgi associated RAB2 interactor 1B)
- VGF (VGF nerve growth factor inducible)
- CFLAR (CASP8 and FADD like apoptosis regulator)
- TMEM126A (transmembrane protein 126A)
- COPS3 (COP9 signalosome subunit 3)
- CNKSR2 (connector enhancer of kinase suppressor of Ras 2)
- TMEM238 (transmembrane protein 238)
- TARS2 (threonyl-tRNA synthetase 2, mitochondrial)
- RPL23 (ribosomal protein L23)
- LINGO2 (leucine rich repeat and Ig domain containing 2)
- TBC1D22A (TBC1 domain family member 22A)
- KHK (ketohexokinase)
- SLC38A2 (solute carrier family 38 member 2)
- CACYBP (calcyclin binding protein)
- PYGL (glycogen phosphorylase L)
- P3H2 (prolyl 3-hydroxylase 2)
- GDE1 (glycerophosphodiester phosphodiesterase 1)
- PABIR2 (PABIR family member 2)
- NUCKS1 (nuclear casein kinase and cyclin dependent kinase substrate 1)
- TRMT2B (tRNA methyltransferase 2B)
- ARHGAP44 (Rho GTPase activating protein 44)
- SMCO4 (single-pass membrane protein with coiled-coil domains 4)
- CACNA1E (calcium voltage-gated channel subunit alpha1 E)
- NUDT15 (nudix hydrolase 15)
- SMAP2 (small ArfGAP2)
- H1-3 (H1.3 linker histone, cluster member)
- MMP14 (matrix metallopeptidase 14)
- QPCTL (glutaminyl-peptide cyclotransferase like)
- SLC25A6 (solute carrier family 25 member 6)
